Organism: Homo sapiens
Source: Enrichr library LINCS L1000 Chem Pert
Set type: genes differentially expressed after treatment with a drug or compound
Resource: https://clue.io/

Up-regulated or higher (52):
- ACSBG1 (acyl-CoA synthetase bubblegum family member 1)
- ADH5 (alcohol dehydrogenase 5 (class III), chi polypeptide)
- ALG12 (ALG12 alpha-1,6-mannosyltransferase)
- ANKRD26 (ankyrin repeat domain 26)
- ANP32A (acidic nuclear phosphoprotein 32 family member A)
- ASAP2 (ArfGAP with SH3 domain, ankyrin repeat and PH domain 2)
- ASRGL1 (asparaginase and isoaspartyl peptidase 1)
- ATP2B1 (ATPase plasma membrane Ca2+ transporting 1)
- C11orf71 (chromosome 11 open reading frame 71)
- CAP2 (cyclase associated actin cytoskeleton regulatory protein 2)
- CAPN10 (calpain 10)
- CCDC59 (coiled-coil domain containing 59)
- CCL18 (C-C motif chemokine ligand 18)
- CD33 (CD33 molecule)
- CDH3 (cadherin 3)
- COL8A2 (collagen type VIII alpha 2 chain)
- CPSF7 (cleavage and polyadenylation specific factor 7)
- EDA (ectodysplasin A)
- GPD2 (glycerol-3-phosphate dehydrogenase 2)
- GRID2 (glutamate ionotropic receptor delta type subunit 2)
- HACD3 (3-hydroxyacyl-CoA dehydratase 3)
- HEMK1 (HemK methyltransferase 1, mitochondrial release factors N(5)-glutamine)
- HINT1 (histidine triad nucleotide binding protein 1)
- HNRNPR (heterogeneous nuclear ribonucleoprotein R)
- IL22RA1 (interleukin 22 receptor subunit alpha 1)
- IL6ST (interleukin 6 cytokine family signal transducer)
- JUN (Jun proto-oncogene, AP-1 transcription factor subunit)
- MAPKBP1 (mitogen-activated protein kinase binding protein 1)
- PHKB (phosphorylase kinase regulatory subunit beta)
- POLR1HASP (POLR1H antisense, pseudogene)
- PPFIBP2 (PPFIB scaffold protein 2)
- PPIA (peptidylprolyl isomerase A)
- PRCP (prolylcarboxypeptidase)
- PRDM10 (PR/SET domain 10)
- PRDM16 (PR/SET domain 16)
- PYGL (glycogen phosphorylase L)
- RASGRP2 (RAS guanyl releasing protein 2)
- SLC5A6 (solute carrier family 5 member 6)
- SNCA (synuclein alpha)
- TCERG1 (transcription elongation regulator 1)
- TRIM13 (tripartite motif containing 13)
- UBQLN2 (ubiquilin 2)
- WASHC3 (WASH complex subunit 3)
- ZNF821 (zinc finger protein 821)
- ZNF839 (zinc finger protein 839)
- ZNF84 (zinc finger protein 84)
- ZNF93 (zinc finger protein 93)
- ZNHIT1 (zinc finger HIT-type containing 1)
- ZNRF4 (zinc and ring finger 4)
- ZP2 (zona pellucida glycoprotein 2)
- ZPBP (zona pellucida binding protein)
- ZRSR2 (zinc finger CCCH-type, RNA binding motif and serine/arginine rich 2)

Down-regulated or lower (29):
- AICDA (activation induced cytidine deaminase)
- ALDOA (aldolase, fructose-bisphosphate A)
- AOX1 (aldehyde oxidase 1)
- ATF4 (activating transcription factor 4)
- BABAM2 (BRISC and BRCA1 A complex member 2)
- CALU (calumenin)
- CCND3 (cyclin D3)
- CDC27 (cell division cycle 27)
- DHRS2 (dehydrogenase/reductase 2)
- DPYD (dihydropyrimidine dehydrogenase)
- DSCR4 (Down syndrome critical region 4)
- ELK4 (ETS transcription factor ELK4)
- FOXG1 (forkhead box G1)
- GP2 (glycoprotein 2)
- GYG2 (glycogenin 2)
- HHEX (hematopoietically expressed homeobox)
- IL16 (interleukin 16)
- IPO7 (importin 7)
- KRIT1 (KRIT1 ankyrin repeat containing)
- MAPKAPK2 (MAPK activated protein kinase 2)
- NR2E3 (nuclear receptor subfamily 2 group E member 3)
- NRG1 (neuregulin 1)
- PAFAH1B3 (platelet activating factor acetylhydrolase 1b catalytic subunit 3)
- PTK2B (protein tyrosine kinase 2 beta)
- PTPRC (protein tyrosine phosphatase receptor type C)
- PVR (PVR cell adhesion molecule)
- RETREG2 (reticulophagy regulator family member 2)
- SATB1 (SATB homeobox 1)
- STAT3 (signal transducer and activator of transcription 3)

Set: CPC006 A549 6H-BRD-K08316444-0.63
